Organism: Homo sapiens
Source: CM4AI KOLF21J CRISPRi Gene Perturbation Atlas, Harmonizome

Up-regulated genes (256):
UMODL1, CLDN5, PRRT1B, TMPRSS7, PRND, WSB1, MAB21L1, GRIN3B, NXF3, GUCY2D, OLFM4, OOSP3, TPPP2, SIM2, MAFG, DNAJC10, SMIM17, SLC26A1, HLA-G, PCSK5, PAWR, SLC25A2, SFRP2, TMPRSS4, EPHB3,
HRH3, CBLIF, QRSL1, GREM1, OR2AG1, HSPB2, OTOP2, ELK1, LSM8, LHFPL7, H4C14, MPPED2, TPH1, GLDN, RAB41, SLC22A10, PMCH, PCDH12, COX4I2, SLC22A8, GH2, SYPL1, BRDT, CIITA, LY86,
CCL5, HTR4, GOLGA3, H3-7, CHMP2A, ATP1B3, OTOF, KIF18B, LPO, MS4A4E, MYF5, IMMT, NRAP, NT5C1A, C3, DLX6, CD14, SPATA2, C11orf91, PEAK3, ERMN, PCDHA6, LYPD5, NRN1, TIPE2,
RAB5B, ARHGEF37, GRXCR1, MYH13, ZFYVE28, GNG8, HGD, AOC3, DERPC, EPM2A, PSPC1, RS1, CIMIP3, EGR2, RRAD, GATA3, CPNE5, RAD51AP2, CBX1, ILKAP, ZNF484, ADAMTSL2, KLLN, SELE, AGXT2,
HNRNPR, PENK, SLC6A3, SERTM2, SLC25A41, LOXL2, ATP13A5, NOX1, HCN2, RXFP1, GALNT15, TUBA3E, PLAC8, TACSTD2, FRMPD2, SLC35E4, GRP, IMPDH2, ZNF492, CHRDL2, CBX8, TEKT2, KHDC3L, PROK1, SASH1,
NFILZ, SIAH3, KCNS1, OR52L1, GOLGA8M, DCT, ABCA9, SMIM31, PRR16, TRIM74, HHLA2, DMD, HHEX, FN3K, CYBB, RPRD1B, FOXL1, TBC1D22A, NEDD4, DEFB135, TSPAN4, VSIR, MYOM3, CHST5, C20orf202,
OR2B6, PPP1R26, GMNC, RNF222, ANKRD40CL, TMEM217, SNX31, MBOAT4, COQ6, LOC124906010, ZNF441, SAA1, XRCC5, HBA2, MEIOC, FASTKD4, NOX4, OPRL1, DEFB107B, CLEC14A, DUOX2, NPY2R, HHIPL2, CPO, DEGS2,
LMAN1, DDX51, CXCR4, LVRN, SLC13A2, ADGRD1, CTSO, ETV3L, P2RY6, GBP4, RBM15B, FADS6, CST7, DIRAS2, HLA-DPA1, MUSTN1, DPPA3, APOA5, SPMIP10, ZFP92, LOXL4, ASB17, ENPP6, CCDC154, SACK1G,
TASP1, POU5F2, TRHR, SEPTIN3, NKPD1, MPL, FGF23, GIMAP7, ERVW-1, OR6F1, SPMIP9, PSORS1C1, WNT16, CSNK2A1, PCDHGC4, TAS2R50, C5AR2, PDE11A, CCL25, CCDC197, DOC2B, IL17REL, RUFY1, TMEM182, PLCH2,
CIROZ, DYTN, TGM3, IAPP, PRSS55, UNC5CL, SRSF9, DNAJC24, CAB39, FAM177B, DYNLRB2, NTRK1, NXPH4, LRRC43, MOV10L1, NUP98, UGT2A1, MAP1S, SHOX2, RARB, RAB7B, EGFLAM, BEND2, NCR3, DSG3,
KRT15, GPR61, HCRTR2, CDK6, MORN5, TWIST1

Silenced gene: FUT11
